# GAR1

Organism: Homo sapiens
Source: CM4AI KOLF21J CRISPRi Gene Perturbation Atlas, Harmonizome

Up-regulated genes (81):
PF4 ORMDL3 CCN2 NGDN C5 MOCS2 NPRL2 PAK3 TBC1D30 PTPN3 SOCS6 BLZF1 SLC25A32 ERMP1 PRKCG CILP2 GPR137 SERPINB1 HVCN1 MTF1 SHISA6 TDRKH MCOLN1 APPL2 HNF4G
TADA2A IL17RC LDB1 MED24 VMA12 SLC35D2 PLOD1 RIOX2 GSK3A AKT1 TRIM66 GARIN5A POU3F1 VSTM2L LSM6 LPIN3 CRIPTO3 TRIM13 TTC9 SEC31B PLA2G6 THAP1 CREB3L1 KIAA1586 UBL7
ADAMTS8 DNPEP RITA1 SLC35E1 PPP1R3B SEC14L2 TRIM65 PPM1D SBK1 CKAP2L FBXO46 PLAU SPINT1 SLC30A6 RIPK2 TMEM63C ENGASE FGF19 ESCO2 ZBED3 FIRRM TNNT1 CCDC73 SYT4 SYT2
EGLN2 BCL9L CARD14 TRIM56 IGSF8 HINT2
